Set: CPC017 A549 24H-pp 2-10.0
Species: Homo sapiens
Database: Enrichr library LINCS L1000 Chem Pert
Set type: genes differentially expressed after treatment with a drug or compound
Resource: https://clue.io/

Up-regulated or higher (76):
ABCE1, ACTL7A, ADAMTS7, ADCY9, ADD3, AKAP13, ALDOA, ANKRD12, AOX1, APEH, APRT, ARHGAP35, ASCL1, ASCL3, ASMT, ASPN, ATP2A2, ATP5PD, ATP6V0E1, BLK, BLOC1S1, BMAL1, BTF3P11, CALU, CASP10,
CBLL1, CD164, CD55, CD81, CD93, CDC14B, CDK1, CENPN, CHKB, CLEC1B, CLN3, CTRB2, CTSE, CYP2A7P1, DNAH3, DUSP2, DYNC1LI2, EIF3A, EN1, EP300, FAM184A, FERMT2, FOXG1, GAB2, GFAP,
GNG5, GRM4, HESX1, KLF3-AS1, KNG1, L1CAM, L1TD1, LAMP2, NIPSNAP1, NOS3, NPY, NR3C1, NUCB2, PAF1, PRNP, PRPF4, QTGAL, RETREG2, SCCPDH, STAMBP, TOP2A, TOX4, TP53BP1, USP14, UTP25,
ZSCAN32

Down-regulated or lower (29):
PTPRF UGT8 GABRA6 C11orf71 RAB4A ZNHIT2 ADCY9 PTGES PIGB CETN3 SLC5A6 CCDC59 EML3 GABRR2 AASS IL13RA1 RNH1 CTDP1 PRCP ZNF783 SH3BP5 DNAJC1 ABCF2 ABCB6 CADM4
MAMLD1 CNGB1 BCKDK CHD7
